Gene list: KU-C104129
Species: Homo sapiens
Database: Enrichr library LINCS L1000 Chem Pert Consensus Sigs
Set type: genes differentially expressed after treatment with a drug or compound
Resource: https://maayanlab.cloud/sigcom-lincs/#/Download

Up-regulated or higher (247):
A2M, ABCA1, ABCA8, ACKR1, ACTA1, ACTA2, ACTC1, ACTG2, ADGRF5, ADGRL4, ADK, AGR2, AK1, ALOX5AP, AMIGO2, AMMECR1, AMPD1, AMZ2, ANGPT2, ANGPTL2, ANOS1, ANP32B, AQP1, AQP3, ARHGEF6,
ARL6IP1, ASCL1, ASS1, ATF5, ATP1A2, ATP2A2, C1QA, C1QB, C1R, C1S, CA12, CADM1, CANT1, CBX5, CCL4, CCL5, CCNA2, CCNF, CCNI, CD163, CD200, CD302, CD34, CD8A, CD93,
CDH1, CDKN2C, CFH, CHI3L1, CLEC2B, CLIC2, COL3A1, COX17, COXFA4, CPA3, CRABP1, CSF1R, CSGALNACT1, CSRP2, CST7, CTSC, CXCL14, CXCL9, CYBA, CYP2J2, CYP4B1, CYTIP, DDX3Y, DENND1B, DEPDC1,
E2F2, EDF1, EIF1AY, ELF5, EMP2, FABP5, FABP7, FAM107A, FBP1, FCER1G, FCGBP, FCGR3B, FKBP11, FRZB, FZD10, GIMAP6, GNAI1, GNAS, GNG11, GNPTAB, GPM6A, GPM6B, GUCY1A1, GYG1, GZMA,
GZMB, GZMH, HEY1, HMGN2, HMGN3, HOPX, HPGD, HPGDS, HSPA2, HSPA8, HSPB8, IDO1, IFITM1, IL10RA, IL13RA2, IL27RA, INHBA, INHBB, INSM1, ISCU, ITM2A, JCHAIN, KCNJ15, KCNJ16, KDM5D,
KLHL41, KLRC3, KRT5, LAMP3, LBH, LIMCH1, LPCAT1, LPL, LTF, LUM, LXN, LY96, MAST4, MB, MECOM, MFAP4, MGP, MLLT3, MYBPC1, MYH11, MYH2, MYO1F, MYOT, NANS, NDUFA1,
NDUFB11, NFIB, NGRN, NKG7, NMRK1, NOL3, NPTX2, NUDT4, NXT2, OLFM1, OLFML3, OXTR, P3H2, PAEP, PCDH17, PCOLCE2, PDE4B, PDLIM3, PITPNC1, PKIA, PLGRKT, PLK1, PLVAP, PODXL, POSTN,
PPP2R5C, PRC1, PRDX4, PRF1, PROM1, PTCH1, PTN, PTP4A2, PTPRC, PTPRZ1, QKI, RAB21, RBM34, REEP5, RGS1, RGS10, RHOBTB3, RPS4Y1, S100A11, SAMSN1, SARAF, SATB2, SCN3A, SCRG1, SELENOW,
SEMA4C, SET, SLC27A3, SLC39A8, SLC4A4, SLCO2A1, SLITRK5, SLN, SPARCL1, SPOCK2, STC1, SUMO3, SURF1, SUV39H1, SYNM, TCIM, TEK, TFPI, TFPI2, TGM2, THBS4, TMEM176A, TMEM176B, TNFAIP6, TNNC1,
TOR1A, TPSB2, TRAT1, TRMT5, TSPAN12, TSPAN13, TTC39A, TTN, TXN, TYROBP, UBAC1, UBE3B, UBR7, UCP2, USP11, USP13, USP9Y, VAMP8, VSIG4, VWF, WFDC1, ZFPM2

Down-regulated or lower (245):
ACSL1 ADRB2 AFP AHCYL1 AHSG AKAP12 ALDH1A2 ALDH1A3 ALDOC ANPEP ANXA4 APEX1 APOA1 APOA2 APOB ARHGAP26 ARHGAP29 ARHGEF4 ATF3 BANK1 BASP1 BCL2L1 BEX1 BIK CAMK2N1
CAST CCDC86 CCL20 CCNB1IP1 CCNL1 CD19 CD22 CD79B CDC25B CDC42EP3 CDK2AP1 CDR2L CEACAM5 CEACAM6 CEMIP CETN2 CFTR CHST15 CIAO3 CNN3 COL10A1 COL11A1 COL4A5 COMP CPB1
CPPED1 CRABP2 CST3 CTNND1 CXCL8 CYP51A1 DBN1 DDIT3 DDIT4 DEFB1 DHCR24 DHCR7 DIP2C DMXL2 DNAJA3 DNAJB1 DOCK3 DTX4 DVL3 ELANE EMP1 ENO2 EREG ETHE1 EXT1
FADS2 FADS3 FAM171A1 FBXO2 FCHO1 FGF13 FGFR4 FGR FLNA FN1 FNBP1L FOXC1 FSD1 FUCA1 GABBR1 GABRE GAS1 GATA6 GCNT1 GDF15 GOLGA8A GPRC5A GRB10 GSN HLA-B
HLA-DQA1 HMG20B HMGCS1 HOMER3 HOXB2 HOXB6 IDI1 IGFBP2 IGLL1 INSIG1 IPO13 IRS1 ITIH2 JAG1 KCTD12 KIF1B KLF4 KLK10 KLK6 KLK7 KRT23 KRT81 LDLR LEF1 LGALS2
LIMA1 LMNA LOXL2 LSS MAMLD1 MCOLN1 MEIS1 MFAP5 MGAT4B MICAL3 MICALL1 MME MS4A1 MSLN MSMO1 MTCL1 MYH10 MYRF NFIL3 NINL NPEPL1 NPIPB3 NPY NQO1 NR2F6
NRGN NSDHL NT5DC2 NT5E NTS OAT OSBPL10 OSR2 PACSIN2 PANK3 PCBP4 PCK2 PDP1 PEG10 PEG3 PHLDA2 PI3 PIK3R1 PILRB PLAT PLOD1 PLOD2 PLXNB1 PLXNB2 POF1B
PRKACB PRR15L PSD3 PSEN1 PSMD3 PXDN PYGB RAG1 RCBTB1 RHOB RPIA RPL10 S100P SAP30 SCG5 SEC23A SELENOP SEMA3B SEMA3C SERPINA5 SERPINB2 SGK1 SLC12A2 SLC16A1 SLC1A1
SLC44A4 SMC1A SOX9 SPOCK1 SPON1 SPRED2 SQOR SRC SREBF2 STEAP1 STMN2 STX1A TBC1D8 TBC1D9 TBX3 TCL1A TGFBR2 THBS1 TIMM9 TKT TLR4 TMEM123 TMEM63A TNC TNFAIP2
TNFRSF21 TNFSF4 TOB2 TOX3 TPD52 TRIB2 TRIB3 TSPO TUBB2A UCKL1 UPK1B VPREB3 WDR3 WSB1 WT1 YEATS2 ZFP36L1 ZNF133 ZNF430 ZNF91
